# BRD-K02708799_GSK-1059615_LNCAP_3_h_3.33_um

Organism: Homo sapiens
Source: Harmonizome dataset LINCS L1000 CMAP Signatures of Differentially Expressed Genes for Small Molecules
Set type: small molecule perturbation
Association: gene-small molecule associations by differential expression of gene following small molecule perturbation
Measurement: gene expression by L1000 assay

Increased expression (38):
- 1060P11.3
- AKAP12 (A-kinase anchoring protein 12)
- AKR1C1 (aldo-keto reductase family 1 member C1)
- CD44 (CD44 molecule (IN blood group))
- CD55 (CD55 molecule (Cromer blood group))
- CD9 (CD9 molecule)
- CDK19 (cyclin dependent kinase 19)
- CDKN1B (cyclin dependent kinase inhibitor 1B)
- COL9A2 (collagen type IX alpha 2 chain)
- CXADR (CXADR cell adhesion molecule)
- DDR1 (discoidin domain receptor tyrosine kinase 1)
- DEPP1 (DEPP autophagy regulator 1)
- ELF5 (E74 like ETS transcription factor 5)
- ENSA (endosulfine alpha)
- EPHA3 (EPH receptor A3)
- GAS1 (growth arrest specific 1)
- IGFBP2 (insulin like growth factor binding protein 2)
- IGHM (immunoglobulin heavy constant mu)
- IGL (immunoglobulin lambda locus)
- KRT7 (keratin 7)
- LUM (lumican)
- MAPT (microtubule associated protein tau)
- NFIB (nuclear factor I B)
- PERP (p53 apoptosis effector related to PMP22)
- PSCA (prostate stem cell antigen)
- PTPRK (protein tyrosine phosphatase receptor type K)
- ROBO1 (roundabout guidance receptor 1)
- SEMA3C (semaphorin 3C)
- SERPINB5 (serpin family B member 5)
- SERPING1 (serpin family G member 1)
- SLC35E2B (solute carrier family 35 member E2B)
- SOX4 (SRY-box transcription factor 4)
- SPTBN1 (spectrin beta, non-erythrocytic 1)
- TFPI (tissue factor pathway inhibitor)
- TMEM158 (transmembrane protein 158)
- TRIB2 (tribbles pseudokinase 2)
- XPO7 (exportin 7)
- ZBTB16 (zinc finger and BTB domain containing 16)

Decreased expression (23):
- RGCC (regulator of cell cycle)
- NFATC3 (nuclear factor of activated T cells 3)
- UGCG (UDP-glucose ceramide glucosyltransferase)
- ARMCX3 (armadillo repeat containing X-linked 3)
- JMJD6 (jumonji domain containing 6, arginine demethylase and lysine hydroxylase)
- DKK1 (dickkopf Wnt signaling pathway inhibitor 1)
- SERPINA1 (serpin family A member 1)
- TOB1 (transducer of ERBB2, 1)
- SGK1 (serum/glucocorticoid regulated kinase 1)
- ESR1 (estrogen receptor 1)
- ALDH1A1 (aldehyde dehydrogenase 1 family member A1)
- MAT2A (methionine adenosyltransferase 2A)
- NCK1 (NCK adaptor protein 1)
- RRS1 (regulator of ribosome synthesis 1)
- CCNE2 (cyclin E2)
- GALNT12 (polypeptide N-acetylgalactosaminyltransferase 12)
- LOC100505650
- VEGFA (vascular endothelial growth factor A)
- PMAIP1 (phorbol-12-myristate-13-acetate-induced protein 1)
- ARMCX6 (armadillo repeat containing X-linked 6)
- RGS1 (regulator of G protein signaling 1)
- DDIT4 (DNA damage inducible transcript 4)
- HMG20B (high mobility group 20B)
